CPC013 MCF7 24H-BRD-K19181733-10.0
Homo sapiens, Enrichr library LINCS L1000 Chem Pert

Set type: genes differentially expressed after treatment with a drug or compound
Resource: https://clue.io/

Up-regulated or higher (85):
RNF34, DLGAP4, AKR1C2, ZWINT, CACNA1D, GHR, TBC1D1, CCL17, ATP2B1, DSG2, C6orf15, APMAP, CHRDL1, ARHGAP22, BTN3A2, MISP, CLASP2, BET1, TRIM13, CDKN2D, ACTL7A, CST6, AOX1, LHCGR, DPT,
HUS1, CLU, CYP2E1, EHD2, CALU, SYNRG, CEP76, INVS, FUS, BHLHE40, MIA2, ADH5, PROS1, AK2, SMC1A, WSB1, CARMIL1, STK10, GTF3C1, HIC2, SORBS3, HAVCR1, ZNF10, ATN1, CHD4,
CLN5, ITPR1, USP14, BATF, DTNA, ADCY9, ARID5B, NAXD, FRS2, CXCR5, SNCA, ABCA6, LMO4, EI24, CBLL1, FOXG1, INTS3, ADAMTS7, CFH, PXMP2, CBFA2T2, ADCYAP1, CACYBP, PSRC1, L1CAM,
ELP4, ETV2, AMDHD2, NPHP4, ITGA2B, CYP2R1, GOLGA2, ITGB5, CCDC144A, RPAIN

Down-regulated or lower (81):
- AAK1 (AP2 associated kinase 1)
- ABHD2 (abhydrolase domain containing 2, acylglycerol lipase)
- ACRV1 (acrosomal vesicle protein 1)
- ACTB (actin beta)
- ADAM3A (ADAM metallopeptidase domain 3A (pseudogene))
- ADAM5 (ADAM metallopeptidase domain 5 (pseudogene))
- ADCK2 (aarF domain containing kinase 2)
- ADCY1 (adenylate cyclase 1)
- ADSS2 (adenylosuccinate synthase 2)
- AFM (afamin)
- ALAD (aminolevulinate dehydratase)
- AMD1 (adenosylmethionine decarboxylase 1)
- AMH (anti-Mullerian hormone)
- ANXA3 (annexin A3)
- APP (amyloid beta precursor protein)
- ARL1 (ARF like GTPase 1)
- ASB1 (ankyrin repeat and SOCS box containing 1)
- ASGR2 (asialoglycoprotein receptor 2)
- ATP6V1D (ATPase H+ transporting V1 subunit D)
- B3GAT3 (beta-1,3-glucuronyltransferase 3)
- BABAM2 (BRISC and BRCA1 A complex member 2)
- BAD (BCL2 associated agonist of cell death)
- BCAR3 (BCAR3 adaptor protein, NSP family member)
- BCL6 (BCL6 transcription repressor)
- BOP1 (BOP1 ribosomal biogenesis factor)
- BTN3A1 (butyrophilin subfamily 3 member A1)
- C2CD2 (C2 calcium dependent domain containing 2)
- CD47 (CD47 molecule)
- CD7 (CD7 molecule)
- CD84 (CD84 molecule)
- CD86 (CD86 molecule)
- CDC14A (cell division cycle 14A)
- CDKL5 (cyclin dependent kinase like 5)
- CENPA (centromere protein A)
- CES3 (carboxylesterase 3)
- CIAO3 (cytosolic iron-sulfur assembly component 3)
- CLSTN1 (calsyntenin 1)
- CNOT4 (CCR4-NOT transcription complex subunit 4)
- CNTLN (centlein)
- DAXX (death domain associated protein)
- DDOST (dolichyl-diphosphooligosaccharide--protein glycosyltransferase non-catalytic subunit)
- DEGS1 (delta 4-desaturase, sphingolipid 1)
- DUSP3 (dual specificity phosphatase 3)
- EED (embryonic ectoderm development)
- FERMT2 (FERM domain containing kindlin 2)
- FKBP15 (FKBP prolyl isomerase family member 15)
- FKBP4 (FKBP prolyl isomerase 4)
- FOLH1 (folate hydrolase 1)
- GAS7 (growth arrest specific 7)
- GATA3 (GATA binding protein 3)
- GFI1B (growth factor independent 1B transcriptional repressor)
- GNAS (GNAS complex locus)
- GNB3 (G protein subunit beta 3)
- GOLGA7 (golgin A7)
- GRIN2C (glutamate ionotropic receptor NMDA type subunit 2C)
- GRK3 (G protein-coupled receptor kinase 3)
- GRN (granulin precursor)
- GTF2A1 (general transcription factor IIA subunit 1)
- GUCY1A2 (guanylate cyclase 1 soluble subunit alpha 2)
- H2AC11 (H2A clustered histone 11)
- H2BC5 (H2B clustered histone 5)
- HAMP (hepcidin antimicrobial peptide)
- ICAM3 (intercellular adhesion molecule 3)
- KIF14 (kinesin family member 14)
- KIFBP (kinesin family binding protein)
- LAGE3 (L antigen family member 3)
- LSR (lipolysis stimulated lipoprotein receptor)
- MYL9 (myosin light chain 9)
- OXCT1 (3-oxoacid CoA-transferase 1)
- PAFAH1B3 (platelet activating factor acetylhydrolase 1b catalytic subunit 3)
- PAK4 (p21 (RAC1) activated kinase 4)
- PIP4K2B (phosphatidylinositol-5-phosphate 4-kinase type 2 beta)
- PSME2 (proteasome activator subunit 2)
- RALA (RAS like proto-oncogene A)
- SACK1E (scaffolding CK1 anchoring protein E)
- ST3GAL5 (ST3 beta-galactoside alpha-2,3-sialyltransferase 5)
- STAT5B (signal transducer and activator of transcription 5B)
- TGFBR2 (transforming growth factor beta receptor 2)
- TIMM17B (translocase of inner mitochondrial membrane 17B)
- TXNL4B (thioredoxin like 4B)
- ZNF862 (zinc finger protein 862)
